Set: GBR-12783
Species: Homo sapiens
Database: Enrichr library LINCS L1000 Chem Pert Consensus Sigs
Set type: genes differentially expressed after treatment with a drug or compound
Resource: https://maayanlab.cloud/sigcom-lincs/#/Download

Up-regulated or higher (248):
MTHFD2, ARAP3, MAGEA6, CXCL5, LRP8, TCIM, LY86, TFAP2C, CDCP1, RAB9A, ELOVL6, IGF2BP3, CHI3L2, FADS1, DEFB1, MAFF, FBXO11, CYP51A1, RAP1GAP, SCD, SERPINA1, DOK5, ACTG2, L1CAM, PIEZO2,
SYNM, PLXND1, LPIN1, TGFB1I1, CCDC86, INSIG1, TNFSF10, CLIC1, TIAM1, EHBP1L1, CARMIL1, IL1R1, HERC5, NANOG, SPRY4, RGS13, PDLIM4, CHST1, SC5D, ITPKB, NSDHL, EIF5A, TNFAIP2, NPTX2, S100A2,
COBL, TRIB2, LDLR, FDFT1, NAMPT, SCGB2A1, STK10, CYP4B1, AGO2, CCL20, UST, TRIM29, AQP3, MAGED2, KLK10, DHCR7, OFD1, MATN2, ABCG2, DES, HPCAL1, BCAT1, ACAT2, CLGN, CD55,
KLK11, KLK7, ZNF586, VWF, PTX3, CPVL, LSS, MSMO1, DHCR24, ACSL3, AOC1, FTH1, EMP2, SQSTM1, KDELR3, RTN2, CDK6, FJX1, KRT19, TGM2, PDE1A, NLGN4X, NPL, NKX3-1, PDZD2,
KYNU, TBL1X, S100P, ZNF217, PLAG1, VWA1, MGLL, DNMT3B, CORO2A, LXN, MAP3K5, AZGP1, DLG5, CLDN10, CLDN8, KRT23, TMEM158, FCGBP, PRKCA, ME1, LAMB3, VCL, OSBPL3, SPAG1, DUSP6,
SPRY2, TSPYL5, RBM15, GREB1, NAV3, NTS, EYA2, LITAF, HSD17B2, DOCK9, SMTN, BHLHE41, DZIP1, INHBB, SFRP1, XYLT1, ELOB, AHNAK2, SLC7A11, PELI1, CDC25B, BLVRB, ALDH1A3, C2CD5, ANXA10,
SORD, SLC39A8, OPN3, PRPS2, MAGEA3, ISL1, WFDC1, BAD, IRS2, IDI1, PRND, MAST4, PCYT2, RELB, PLLP, IL20RA, CTNNB1, ALDH1A2, STC1, MAP7, MT1M, DLK1, ERG28, GDF15, LGALS3,
FGFR3, CD99, VDAC1, IRAK1, NPAS2, IPO13, NEFH, AHR, CDC42EP3, MUC16, PANK3, RRAS, MSMB, TBX3, DUSP4, NOTCH2NLA, ANXA3, CYP27A1, MB, GAS6, SNX13, SLC39A4, MYLK, IGFBP1, DKK1,
ADO, GNMT, DMD, IDH1, SLCO4A1, ENOPH1, HMGCS2, MAP4K4, GPX2, ABCG1, MAMLD1, UPK1A, KLHL21, SQLE, HMGCS1, NDRG1, FABP7, SERINC5, CNPY3, ALDH3B2, IGFBP4, CD163, SGMS1, VEGFA, INSR,
EBP, WWTR1, ZBTB10, PERP, PIR, MID1, SCGB1D2, CARD10, TKTL1, TFRC, SPRY1, UGT2B28, WWP1, GABRE, PRRG1, FERMT2, FDPS, MYBPC1, RETREG2, CPS1, DUSP5, PLXNA1, ALOX15B

Down-regulated or lower (247):
ABAT ABCA7 ABCA8 ABCD3 ABITRAM ACAA2 ACAP1 ACSL5 ADA2 ADH1B AKTIP ALDH1A1 ALPK3 AMOTL2 ANP32A ANP32E AP1S2 AQP1 ARL5A ARPP19 ASPN ATP6V0E2 AZU1 BEX1 BIN1
BIRC7 BSG BTG2 BTK CA2 CA4 CAP2 CAPN2 CCL19 CCL2 CCL5 CCN2 CCNB1 CCNC CCR5 CD200 CD27 CD320 CD52 CD70 CD79A CD79B CDC20 CDO1 CHMP1B
CITED2 CLDN3 CLEC11A CLNS1A COL11A1 COL3A1 COL4A3 COMP COX7A2L CPA3 CRABP1 CRABP2 CREB1 CRIP2 CRK CTSG CTSZ CXCL10 CXCL11 CXCL12 CXCL13 CXCL14 CXCL9 CYFIP2 DCBLD2
DCN DHRS1 DNAJA3 DNASE1L3 DSTN DYNC1LI2 EFHD1 EGR1 EIF3M ELANE EMP1 ESD ETHE1 FABP4 FAM3C FBLN5 FBXW7 FCER1A FGF9 FGL2 FKBP11 FLRT3 FNDC3B FRS2 GBP1
GIMAP4 GOLM1 GP1BB GSN GTF2I GZMB HOXB2 HOXB6 HOXB7 ID1 ID3 IDO1 IGFBP2 IGFBP6 IL32 ISG20 ITGA4 ITGA8 ITGB7 ITGBL1 JCHAIN KRAS KRT16 KRT18 LDOC1
LRRC15 LRRC17 LRRC8D LSM5 LTB LTF LUM LYRM4 MAGOH METRN MMADHC MMP11 MOB4 MRPL23 MRPL35 MRPS16 MSX1 MT1E MT1F MT1G MT1H MT1HL1 MYB MYH10 MYOC
MZB1 MZT2A NARS2 NDUFA5 NDUFA7 NFATC3 NFKBIA NHERF1 NPEPL1 NR4A2 NRGN NRN1 OXA1L PAFAH1B1 PCDH9 PCK1 PCLAF PCSK1N PDGFD PDLIM2 PFN2 PGGHG PHB2 PIK3CD PLS3
PLVAP POLR2J2 POU2AF1 PPA1 PPP2R5E PRKACB PRKAR2B PRTN3 PTTG1 PXMP2 R3HDM1 RARRES2 RASGRP3 RASSF4 RBM3 RCAN2 REC8 RGS16 RGS4 RHOB RIDA RIPOR2 RND1 RNF167 RRP12
RRS1 RTN1 S100A8 S1PR4 SCARB2 SCG5 SELENBP1 SERPING1 SIX1 SLC15A2 SLC16A1 SMAD1 SNX7 SOX11 SPARC SPIN1 SPTSSA SRSF1 SSBP1 SUCLG2 SUGCT SULF1 TCL1A TFPI2 THBS2
TLR4 TNFRSF17 TPBG TPD52 TPD52L1 TPRKB TRIM22 TRIP6 TUBB2A TUBB6 TXNDC9 UBE2E3 UBE2H UBE2J1 UCHL1 VAMP5 VPREB3 VPS72 WDR7 XPO7 ZDHHC11 ZIC1
